# Oleic acid_NCI-H661

Organism: Homo sapiens
Source: Harmonizome dataset Tahoe Therapeutics Tahoe 100M Perturbation Atlas
Set type: drug perturbation
Association: gene-drug perturbation associations by differential expression of gene following drug perturbation
Measurement: gene expression by RNA-seq

Oleic acid perturbation in NCI-H661 cell line (Tahoe Therapeutics)

Increased expression (100):
- HDAC9 (histone deacetylase 9)
- TSC22D2 (TSC22 domain family member 2)
- HSP90AB1 (heat shock protein 90 alpha family class B member 1)
- EEF2 (eukaryotic translation elongation factor 2)
- ANKRD33B (ankyrin repeat domain 33B)
- RALGAPA1 (Ral GTPase activating protein catalytic subunit alpha 1)
- RAPGEF2 (Rap guanine nucleotide exchange factor 2)
- SAMD4A (sterile alpha motif domain containing 4A)
- ZEB2 (zinc finger E-box binding homeobox 2)
- ZNF292 (zinc finger protein 292)
- MED13L (mediator complex subunit 13L)
- PGAP1 (post-GPI attachment to proteins inositol deacylase 1)
- PRKDC (protein kinase, DNA-activated, catalytic subunit)
- RERE (arginine-glutamic acid dipeptide repeats)
- HNRNPC (heterogeneous nuclear ribonucleoprotein C)
- SEMA3C (semaphorin 3C)
- PRPF8 (pre-mRNA processing factor 8)
- DSCAM (DS cell adhesion molecule)
- JMJD1C (jumonji domain containing 1C)
- RAD23B (RAD23 nucleotide excision repair protein B)
- TEAD1 (TEA domain transcription factor 1)
- BRD2 (bromodomain containing 2)
- H1-0 (H1.0 linker histone)
- SMG1 (SMG1 nonsense mediated mRNA decay associated PI3K related kinase)
- SPTAN1 (spectrin alpha, non-erythrocytic 1)
- TRAK1 (trafficking kinesin protein 1)
- MYH9 (myosin heavy chain 9)
- AQR (aquarius intron-binding spliceosomal factor)
- PUM1 (pumilio RNA binding family member 1)
- NR6A1 (nuclear receptor subfamily 6 group A member 1)
- KIF1B (kinesin family member 1B)
- UACA (uveal autoantigen with coiled-coil domains and ankyrin repeats)
- RBM20 (RNA binding motif protein 20)
- KMT2C (lysine methyltransferase 2C)
- SON (SON DNA and RNA binding protein)
- DIDO1 (death inducer-obliterator 1)
- KMT2E (lysine methyltransferase 2E (inactive))
- PCDH18 (protocadherin 18)
- VMP1 (vacuole membrane protein 1)
- USP15 (ubiquitin specific peptidase 15)
- XPO1 (exportin 1)
- MEMO1 (mediator of cell motility 1)
- EEF1A1 (eukaryotic translation elongation factor 1 alpha 1)
- CNOT1 (CCR4-NOT transcription complex subunit 1)
- CDC73 (cell division cycle 73)
- CLTC (clathrin heavy chain)
- AKAP13 (A-kinase anchoring protein 13)
- NCKAP1 (NCK associated protein 1)
- ENAH (ENAH actin regulator)
- EIF4G2 (eukaryotic translation initiation factor 4 gamma 2)
- WNT5B (Wnt family member 5B)
- TRA2A (transformer 2 alpha homolog)
- POLR2B (RNA polymerase II subunit B)
- PRKAG2 (protein kinase AMP-activated non-catalytic subunit gamma 2)
- CNOT4 (CCR4-NOT transcription complex subunit 4)
- TRIO (trio Rho guanine nucleotide exchange factor)
- SUPT5H (SPT5 homolog, DSIF elongation factor subunit)
- YAP1 (Yes1 associated transcriptional regulator)
- CCDC88A (coiled-coil and HOOK domain protein 88A)
- APLP2 (amyloid beta precursor like protein 2)
- SCAF8 (SR-related CTD associated factor 8)
- EPRS1 (glutamyl-prolyl-tRNA synthetase 1)
- GPHN (gephyrin)
- ABL2 (ABL proto-oncogene 2, non-receptor tyrosine kinase)
- TJP1 (tight junction protein 1)
- UBR4 (ubiquitin protein ligase E3 component n-recognin 4)
- APP (amyloid beta precursor protein)
- TPM3 (tropomyosin 3)
- LRP12 (LDL receptor related protein 12)
- PICALM (phosphatidylinositol binding clathrin assembly protein)
- SRP54 (signal recognition particle 54)
- POLR2A (RNA polymerase II subunit A)
- SPAG9 (sperm associated antigen 9)
- DDOST (dolichyl-diphosphooligosaccharide--protein glycosyltransferase non-catalytic subunit)
- PABPC1 (poly(A) binding protein cytoplasmic 1)
- RLIM (ring finger protein, LIM domain interacting)
- GPC4 (glypican 4)
- EVI5 (ecotropic viral integration site 5)
- FNDC3B (fibronectin type III domain containing 3B)
- NCOR2 (nuclear receptor corepressor 2)
- YARS1 (tyrosyl-tRNA synthetase 1)
- TGFB2 (transforming growth factor beta 2)
- DAG1 (dystroglycan 1)
- HEATR5A (HEAT repeat containing 5A)
- COPA (coat protein complex I subunit alpha)
- LRRN3 (leucine rich repeat neuronal 3)
- BAZ2A (bromodomain adjacent to zinc finger domain 2A)
- RAB7A (RAB7A, member RAS oncogene family)
- NHSL1 (NHS like 1)
- OSBPL10 (oxysterol binding protein like 10)
- PTBP2 (polypyrimidine tract binding protein 2)
- RUNX1T1 (RUNX1 partner transcriptional co-repressor 1)
- MACF1 (microtubule actin crosslinking factor 1)
- NCOR1 (nuclear receptor corepressor 1)
- APBB2 (amyloid beta precursor protein binding family B member 2)
- ZNF608 (zinc finger protein 608)
- SLC2A3 (solute carrier family 2 member 3)
- AHNAK (AHNAK nucleoprotein)
- PBX3 (PBX homeobox 3)
- INTS6 (integrator complex subunit 6)

Decreased expression (100):
- VIM (vimentin)
- TMSB10 (thymosin beta 10)
- PTMA (prothymosin alpha)
- CTNNA3 (catenin alpha 3)
- GPC3 (glypican 3)
- ERBB4 (erb-b2 receptor tyrosine kinase 4)
- GAPDH (glyceraldehyde-3-phosphate dehydrogenase)
- CADM2 (cell adhesion molecule 2)
- PCDH9 (protocadherin 9)
- CTNNA2 (catenin alpha 2)
- TPT1 (tumor protein, translationally-controlled 1)
- NUCKS1 (nuclear casein kinase and cyclin dependent kinase substrate 1)
- TOP2A (DNA topoisomerase II alpha)
- RPLP1 (ribosomal protein lateral stalk subunit P1)
- RPL35A (ribosomal protein L35a)
- RPS16 (ribosomal protein S16)
- HSP90B1 (heat shock protein 90 beta family member 1)
- RPS6 (ribosomal protein S6)
- HS3ST5 (heparan sulfate-glucosamine 3-sulfotransferase 5)
- RPS19 (ribosomal protein S19)
- RPL37A (ribosomal protein L37a)
- RPS8 (ribosomal protein S8)
- RPLP2 (ribosomal protein lateral stalk subunit P2)
- ADGRV1 (adhesion G protein-coupled receptor V1)
- RPS21 (ribosomal protein S21)
- NRG1 (neuregulin 1)
- MDK (midkine)
- ARL6IP1 (ARL6 interacting reticulophagy regulator 1)
- COL11A1 (collagen type XI alpha 1 chain)
- HMGB1 (high mobility group box 1)
- HSPA5 (heat shock protein family A (Hsp70) member 5)
- ACTG1 (actin gamma 1)
- MKI67 (marker of proliferation Ki-67)
- IMMP2L (inner mitochondrial membrane peptidase subunit 2)
- ROBO1 (roundabout guidance receptor 1)
- RPS12 (ribosomal protein S12)
- CDH6 (cadherin 6)
- HNRNPH1 (heterogeneous nuclear ribonucleoprotein H1)
- MARCKS (myristoylated alanine rich protein kinase C substrate)
- CENPF (centromere protein F)
- COL1A2 (collagen type I alpha 2 chain)
- RPL34 (ribosomal protein L34)
- PFN1 (profilin 1)
- RPS27A (ribosomal protein S27a)
- PRELID2 (PRELI domain containing 2)
- CALR (calreticulin)
- NCAM2 (neural cell adhesion molecule 2)
- EIF1 (eukaryotic translation initiation factor 1)
- FTL (ferritin light chain)
- S100A10 (S100 calcium binding protein A10)
- G2E3 (G2/M-phase specific E3 ubiquitin protein ligase)
- RPL31 (ribosomal protein L31)
- TXNRD1 (thioredoxin reductase 1)
- RPS24 (ribosomal protein S24)
- MT2A (metallothionein 2A)
- RPL19 (ribosomal protein L19)
- RPL37 (ribosomal protein L37)
- RPL38 (ribosomal protein L38)
- RPL36A (ribosomal protein L36a)
- MYL12B (myosin light chain 12B)
- RPL36 (ribosomal protein L36)
- PLPP1 (phospholipid phosphatase 1)
- CENPE (centromere protein E)
- ITGAV (integrin subunit alpha V)
- HCN1 (hyperpolarization activated cyclic nucleotide gated potassium channel 1)
- RPS13 (ribosomal protein S13)
- RPL28 (ribosomal protein L28)
- SEPTIN7 (septin 7)
- YWHAB (tyrosine 3-monooxygenase/tryptophan 5-monooxygenase activation protein beta)
- ARHGAP15 (Rho GTPase activating protein 15)
- RPS29 (ribosomal protein S29)
- SHROOM3 (shroom family member 3)
- CCDC102B (coiled-coil domain containing 102B)
- RPS3 (ribosomal protein S3)
- KHDRBS1 (KH RNA binding domain containing, signal transduction associated 1)
- COL3A1 (collagen type III alpha 1 chain)
- RPS25 (ribosomal protein S25)
- CALM2 (calmodulin 2)
- RPL32 (ribosomal protein L32)
- STMN1 (stathmin 1)
- SFRP4 (secreted frizzled related protein 4)
- RPS27 (ribosomal protein S27)
- CNRIP1 (cannabinoid receptor interacting protein 1)
- KCTD16 (potassium channel tetramerization domain containing 16)
- RPL9 (ribosomal protein L9)
- RBMS3 (RNA binding motif single stranded interacting protein 3)
- ASPM (assembly factor for spindle microtubules)
- USH2A (usherin)
- RPS23 (ribosomal protein S23)
- METAP2 (methionyl aminopeptidase 2)
- TPX2 (TPX2 microtubule nucleation factor)
- WSB1 (WD repeat and SOCS box containing 1)
- PCLO (piccolo presynaptic cytomatrix protein)
- SMYD3 (SET and MYND domain containing 3)
- HMCN1 (hemicentin 1)
- CKAP2 (cytoskeleton associated protein 2)
- NUSAP1 (nucleolar and spindle associated protein 1)
- MRPS30 (mitochondrial ribosomal protein S30)
- RAD51B (RAD51 paralog B)
- RPLP0 (ribosomal protein lateral stalk subunit P0)
